Gene list: Evx1As Evx1 Knockouts Crispr GSE70419 1
Species: Mus musculus
Database: Enrichr library RNAseq Automatic GEO Signatures Mouse
Study: GSE70419
Set type: genes differentially expressed between conditions of a GEO RNA-seq study

Up-regulated or higher (250):
Sema6d, Gm10241, Aspm, Foxa2, Rps27l, Igsf8, Sp5, Pck2, Cul2, Rxra, Cecr2, Tiam2, Mgat5b, Gm8783, Sccpdh, Mapk1, Slc16a2, Kynu, Tcp1, Snhg11, Vegfa, Slc15a2, Pappa, Abcd4, Tns4,
Orc3, Rpl10, Ppp2r2a, Msx1, Zfp608, Ogt, Msi1, Zic5, Nsdhl, Lars1, Ca2, Rpl7, Psat1, Sbf2, Iqsec2, Rcor2, Snx6, Baiap2l2, Agpat3, Usp9x, Deptor, Cenpf, Nufip2, Otx2, Elf3,
Ndufs4, Sh3pxd2b, Rcor1, Atad1, Kdm5b, Nanog, Gm2223, Jag1, Hus1, Eif2ak4, Laptm4a, Ncapg, Zfhx4, Rps6ka2, Greb1l, Cdc25c, Kit, Fzd7, Hmgcs1, Arhgap22, Casr, Nup37, Zfp395, Gmps, Rdh11,
Pax7, Gas6, Ago1, St6gal1, Ccdc85c, Fam117b, Sav1, Pth1r, Ltb, Septin6, Alg6, Mtrnr2l7, Lrig3, Igfbp4, Ppil3, Scd2, Bmpr1a, Fbln1, Echdc2, Tnks2, Got1l1, Plekha8, Eef1a1, Nphp3, Fbxo28,
Gprasp1, Uba3, Usp54, Robo3, Vangl2, Jakmip1, Desi2, Mipep, Rps23, Gdi2, Ptpru, Rpl39, Vps13b, Zic3, Utp14b, Uaca, Dgkd, Slc12a6, Aldh18a1, Scd1, Sik1, Top2b, Rps24, Chd7, Egln3,
H2-Q7, Eif2a, Npat, Rps3a2, Bub1, Adamts9, Rgs16, Ezh2, Sp140, Tdrd7, Fam135a, Rreb1, Erap1, Gm15801, Rps4x, Pycr1, Lpar1, Pask, Rpl31, Rasal2, F5, Soat1, Rims3, Phtf2, Rab11fip4,
Eprs1, Mdm4, Asns, Copg2, Rbm26, Smchd1, Cacybp, Ptprm, Mtcl1, Jmjd1c, Slc39a10, Zmym2, Amer1, Nemp1, Dennd6a, Porcn, Emb, Sc5d, Wapl, Decr1, Lss, Ivns1abp, BC055324, Vstm2b, Capza1,
Slc7a3, Fgf17, Nlrp12, Mki67, Hif3a, Insig1, Trip12, Robo1, Lefty1, Terf1, Prtg, Col23a1, Gli2, Jarid2, Fndc3a, Itga9, Myo1b, Zic2, Acsl3, Tmem63a, Fam107a, Kif21b, Galnt1, Braf, Cer1,
Zfp106, Dhcr7, Grb10, Pkdcc, Lhx1, Xpr1, Asxl2, Usp29, Mphosph8, Crb2, Siah2, Ktn1, Tfr2, Gm6565, Peg3, Msh2, Dock11, Ocrl, Kcnj3, Rbbp4, Eml1, Sucla2, Ugdh, Wdr86, B4galt1,
Rbbp7, Ntn1, Tgfbr3, Ttll4, Hyls1, Fgf5, Slit1, Larp7, Stt3a, Kif26a, RP23-179K7.3, Elmo1, Tspan15, Adk, Idh1, mt-Nd1, Lbr, Rad50, Cripto, Scfd1, Gsc, H2ac7, Ibtk, Cep350, Myh14

Down-regulated or lower (250):
Abcb1b, Acta1, Acta2, Actn1, Adamts7, Adra2a, Akt1, Akt1s1, Alyreffm15, Alyreffm16, Alyreffm17, Ankrd13c, Arf2, Arg1, Arhgap23, Arid5b, Arpc4, Asb6, Ass1, Atox1, Atp1b1, Atp5pd, Atp6v0c-ps2, Axl, Basp1,
Borcs8, Ca3, Calr, Ccn2, Ccno, Cd81, Cdc42ep3, Cdipt, Cdkn1a, Cdkn2a, Cdkn2b, Cemip, Chmp1a, Chst12, Ckmt1, Clta, Cltb, Cmc4, Col12a1, Col4a1, Col4a2, Commd9, Cpeb2, Cpne2, Creb3,
Creb3l1, Crip2, Cryab, Cs, Csf1, Ctnnd2, Ctsd, Ctsl, Ddit4l, Dhrs7b, Dnajb5, Dolk, Dpp7, Dppa5a, Dscam, Dtx4, Dusp4, Dusp6, Edn1, Espn, F3, Fabp3, Fkbp10, Flnc, Fnbp1,
Fosl1, Gab1, Gadd45g, Galnt14, Gap43, Glrx5, GM10800, Gm12338, GM21293, Gm4322, Gm6055, Gm8355, Gm9788, Gpat3, Gprc5a, Gpx1, Gsn, Gtf2h1, Gtse1, H2aj, Hmox1, Homer3, Hoxb1, Hoxb9, Hyal1,
Iffo2, Igfbp7, Igsf11, Inka2, Insyn2a, Itga3, Itpa, Jph2, Jup, Kcnc3, Kif5c, Klf2, Klhl26, Krt18, Krt20, Kti12, Lamtor1, Lgals1, Lgals3, Lif, Limch1, Ltbp1, Ly6h, Maf, Map3k9,
Map6, Marcksl1, Mcam, Mdm2, Meis2, Mfsd11, Mprip, Mras, Msgn1, Msrb1, Mt1, Mt2, Myof, NAT6, Nfu1, Nkx2-9, Npnt, Nqo1, Nr4a1, Nr5a2, Nrg1, Nrip1, Orai1, Oxct2a, P2rx7,
Pcyox1l, Pdlim1, Pdrg1, Perp, Pet100, Phlda3, Phldb2, Pidd1, Pierce1, Pithd1, Plk3, Pml, Pmm1, Ppp1r10, Ppp1r11, Prickle1, Prph, Prss23, Psd, Ptgs1, Ptk2b, Ptrh1, Pxdc1, Rab8a, Rap2b,
Rarg, Rassf1, Rbm38, Reg2, Rela, Rhob, Ripor1, Rnasek, Rnf128, Rnh1, Rpp25, Rprm, Rps4l, Rubcn, Rusc2, S100a10, Sack1h, Saraf, Sat1, Satb2, Sbk1, Scn1b, Scrn1, Scube3, Tdh,
Serpine1, Serpine2, Sesn2, Slc12a4, Slc25a20, Slc35a4, Slc35d1, Slc66a1, Slco3a1, Smg5, Snf8, Snx30, Sorbs1, Spns1, Sprr2a2, Sprr2a3, Stk10, Stmn4, Susd6, Svop, Syt11, Tgfb2, Timm8b, Tll1, Tln1,
Tmem150a, Tmem19, Tmem72, Tmppe, Tmsb4x, Tnfrsf12a, Trnp1, Trpm5, Tspan9, Ttn, Tuft1, Txn2, Ube2l3, Uba52, Uchl1, Usp50, Vgf, Vim, Vti1b, Wnt5a, Wnt9a, Ykt6, Zfand2a, Zfp385a, Zscan4f
